OXGR1 knockdown 96h MCF7
Homo sapiens, Enrichr library L1000 Kinase and GPCR Perturbations

Set type: genes differentially expressed after knockdown, knockout, mutation or overexpression of the named gene
Resource: https://clue.io/

Up-regulated or higher (300):
A4GNT, ABCF3, ADARB2, ADCYAP1R1, AFF2, AGRP, ALPK1, ANAPC2, APOA4, APTX, ARFRP1, ARHGEF9, ASIC3, ASPHD1, B3GALT1, BAGE, BAIAP3, BTN2A2, C1orf54, C3orf36, CACFD1, CACNA1G, CACNA1I, CAMK1G, CATSPERG,
CBFA2T3, CBX6, CCDC9, CCIN, CCL13, CDC40, CDC50A, CDK2, CDK6, CDK7, CELF2, CEP164, CFAP43, CFAP45, CFAP74, CHAT, CHMP1A, CHMP5, CHODL, CHRNE, CHRNG, CINP, CIRSR, CLCA3P, CLOCK,
CNOT4, COA7, COQ4, COX7C, CRBN, CSTF1, CYC1, CYRIB, DCC, DENND1C, DENND6B, DHX15, DHX38, DIDO1, DIPK2B, DKKL1, DLL3, DMWD, DNAH9, DOCK4, DRC11, EDA, EDEM2, EFR3B, EIF2S3,
EIF5, ELOVL5, ELP3, EPHX2, ERAP2, ERCC1, ERCC8, ESRRB, EXOSC7, EXTL1, EYA4, FAABTP, FCGR2C, FDPS, FGF6, FKBPL, FSTL4, GALT, GAS8-AS1, GATB, GIP, GJA5, GPR12, GPR63, GPSM3,
GSC2, GSTT4, H2AC13, H2AC18, H4C7, HACD2, HADHB, HCG9, HEMK1, HOXD13, HPX, HSPB7, HTR3B, IDH3G, IFT122, IFT56, IFT57, IGLV4-60, INE1, INPPL1, KCNC3, KCNE2, KCNJ12, KCNQ1, KDM8,
KIAA1654, KLHL12, KLHL28, KRT16, KRT19P2, KRT7, LCOR, LGALS14, LGR4, LOC100287590, LOC257152, LOC441601, LPAL2, LRIT1, LRRC19, LTC4S, MAK, MAP3K8, MASP1, MBD1, MBP, MCF2L-AS1, MED22, MEF2D, MEPE,
MFSD11, MGC2752, MICOS10P1, MKLN1, MKRN2, MOK, MORC4, MPI, MREG, MROH9, MRPL24, MSL3, MTCL2, MTRF1L, MUSK, MVD, MVP, MYEF2, MYH3, MYO7A, NAA50, NAP1L4, NAT8, NCAM2, NCDN,
NCLN, NECAB2, NEMF, NR5A1, NUBPL, NUDT7, OGFOD2, OR1F2P, OR1G1, OR3A2, OVOL2, OXT, P2RX2, PARG, PARVB, PCDH11Y, PCDHGA1, PCDHGA8, PCDHGB5, PDE6H, PDHA1, PDHX, PDLIM4, PDXDC1, PDYN,
PHF7, PI4KB, PIAS2, PIK3C2A, PIK3R3, PKD2L1, PKNOX2, PNPLA3, POLR3G, PPP2R2B, PRKAB2, PRMT7, PROZ, PRPF31, PRPS1L1, PSAP, PSG11, PYY2, QTGAL, RAB9BP1, RASL10A, REST, RETN, RFX1, RFX3,
RHO, ROPN1B, RPGR, RPL35A, RPS19, RPS3A, RREB1, RWDD2A, RXRG, RYR2, SCARB1, SCO2, SETDB1, SFI1, SFRP5, SIRT3, SIRT6, SLAMF1, SLC12A3, SLC25A36, SLC25A44, SLC30A4, SLC4A10, SLC6A2, SLC6A7,
SMAD9, SNRPN, SNX2, SPATA31F2P, SPR, SPTAN1, SRSF8, SSTR4, SSX3, ST8SIA1, SYNGR1, TAAR5, TBX5, TEX13B, TFPT, TIMM17A, TIMM22, TMEM134, TPD52L2, TPSAB1, TREX1, TRPM3, TSSC4, TTBK2, TTI1,
TTPAL, UBA7, UBFD1, URI1, VDAC1, VDR, VEZT, VPS9D1, WBP11, WDR12, WNT2B, YRDC, YTHDF3, ZBBX, ZER1, ZKSCAN8, ZNF223, ZNF224, ZNF274, ZNF287, ZNF331, ZNF419, ZNF500, ZNF549, ZP2

Down-regulated or lower (300):
DNAJC28, CTDNEP1, MAP3K9, PDE1C, PAK2, CTDSPL, CCDC85B, CDC25C, ST8SIA2, HOXB3, ZNF208, AKIRIN2-AS1, MSH6, SCN3A, OPN1SW, TMPRSS3, AHCTF1, FUBP3, ZBTB14, CACNA2D1, ESD, CREBBP, HMGB1, LAS1L, RIPPLY3,
DPEP1, FGF7, CTAGE1, PRKCA, CRTAM, LIM2, TRPC1, LOC51145, SLC38A4, GDAP2, ACADS, UTP14A, SLC10A1, MDM2, PCDHA3, WTAP, SPATA31C2, CYP24A1, SLC67A2, PPEF2, SLC25A30, MTOR, SGF29, GNAS, H2BC13,
ZNF710, NYX, TSPAN2, MPP3, PLEKHM2, REEP2, CDKL5, RIPOR1, SLC33A1, GRM8, DOCK10, TARDBP, HIPK3, SIGLEC8, MET, PHLDA1, HRH4, PRSS1, INS, ZNF154, SLC44A1, SPACA1, USP7, POLR2K, GGA2,
TMEM127, PTPN21, PARM1, KIF11, KIN, TJP1, LARP6, GABRA6, TEDC2, CDC42, TXLNG, ZFR2, ITGAX, PTGDR, CARD9, PTPRJ, MAGEB3, LOC400084, BRD7P3, LOC440792, PTENP1, KIR3DX1, GNB5, GPATCH8, CDH20,
FAM76A, PLEKHA1, KANK3, CLPS, HJURP, KMT5A, PCYT1A, EYA3, SPIN2A, MTA2, TEX41, TRIM33, SDF2, NAGK, STK4, NOS1, IFNA5, TAS2R8, KDM3B, ITGB8, ACTL6B, LRP6, IL1A, CALCR, NAG18,
PGAM1, PCDHGB6, ADGRB3, TBC1D1, SNHG3, MINAR1, DNAJC8, CLASP2, ZNF79, GNA14, ZBTB7B, PALB2, SLC35C1, CEP97, VPS33B, SMIM2, AGO3, LRRC75B, KANSL3, AGK, SIGLEC5, ATP6V1G2, TLE1, CYP2B6, TIPARP,
VENTXP1, BRAF, DSTNP2, GABPA, FN3K, TRPV1, POLR2A, TRPC3, HTR1D, SIRPB1, MOCS3, KIR3DS1, HNF4G, PPFIA2, TH, LHFPL6, NPHP4, ATP6V0A2, OLIG2, AHR, PRDM4, GNB1, CD226, SRPK2, ANKS1B,
FBXW10B, RUNX2, GNRHR, SNTB1, PLLP, METTL2B, PTCD1, ARFGEF2, GP2, TYRO3, WDR77, NCOA3, SAR1B, CADPS, DNASE1, DEFB4A, NF1, MCOLN3, TMEM214, PLCG1, ASCC1, LHCGR, IL9, CRYBB3, STMN2,
ITGAE, ARMH3, MST1L, HMGCR, PSMC2, ICMT, ITGAV, DDX19A, BUB1, TMEM209, HS2ST1, PPP4R3A, FUT5, CENPI, LOC440434, MAFK, ATF2, KSR1, AMELX, HTR1A, KCNK5, HAND1, ZNF410, UBE2D1, OR2B2,
PLEK2, SLC26A4, ANAPC1, CCDC71, SLC6A20, FOXE3, WDCP, MORC2, TMEM50A, VN1R1, DIO1, NUP42, ELAC1, PLOD3, MIA2, LDHAL6B, MORC1, STARD8, ETV5, SNAP91, HECTD4, ADAM18, SNX27, SCN7A, CCL24,
FOXC2, NMRK2, SMARCD1, NUDT1, SLC5A6, SMC6, MAP3K7, ERC1, KIAA1614, ZNF286A, USH2A, ITSN2, CLN8, PADI4, ORC5, YY2, SUMO2, GLI1, ABCC8, EPN1, MTMR10, NPAS3, DERL2, GATAD1, LFNG,
JPH2, SEC14L4, BLVRA, THAP11, IL17A, PAX9, DGCR5, EXOG, MAGIX, RARS2, GPR35, MUTYH, KIAA1661, NFKBIA, HDGFL3, LOC100287387, KCNV2, RPE65, RBBP9, ZMYM2, WDR70, SQSTM1, SCG2, NKX2-8, ST3GAL2
